# HMX1 DEFICIENCY MOUSE GSE47002 CREEDSID GENE 351 UP

Organism: Mus musculus (genes given as human orthologs)
Source: ChEA3 benchmark signatures
Content: genes that go up after a single transcription factor is knocked out, knocked down or overexpressed (GEO study)

Genes (245):
HMOX1, CCDC89, GNAT2, TMPRSS11D, SGCG, CD24, TENT5C, JAM3, PAPSS2, MEF2C, CRYBB3, CDH9, EGFR, FZD3, ELL2, PCDHB7, ADAMTS16, SMCO3, SLC16A12, GIMAP3P, FABP5, DOCK5, GSTM1, AQP4, CLRN1,
GJA3, HIF3A, ZIC1, ARSI, DYNLT2B, DCPS, CRYBA4, SLC7A11, KCNJ10, DBI, CRYAA, EDNRB, UCP2, SMOX, ATF3, CYP39A1, IP6K2, TYRP1, IQGAP1, MIR204, LFNG, AGL, SLC14A1, TPMT, QPCT,
FAM221A, FRZB, ZBTB16, H2AC6, ETNPPL, CALML4, GLO1, PARP2, ACSL3, LACC1, BAIAP2L1, CHL1, GPC3, TAC1, CRYGS, CADPS2, FBN2, XIST, MT1A, USP2, PRKCQ, TIPIN, ARRDC2, MR1, CRYBA1,
RHPN2, PHLDB2, GPRC5B, HARS1, VIP, PDE10A, IGSF9, PLPPR4, FREM1, CRYGB, GLCE, OPTC, TNFAIP3, KLHDC1, RTKN2, SOCS4, BMP15, PMP22, CRYZ, TULP3, FHIT, NENF, PRIM1, GCKR, HSPB2,
ZDBF2, TECTA, PLCZ1, FAH, TMOD4, CTSC, MAF, ZCCHC24, SFRP1, GUCA1A, CRYGD, HAUS8, NR4A3, P4HA3, CDKN1A, CBR3, RWDD3, CTBS, VIT, GSTK1, KDM6A, MMEL1, PCSK5, B3GNT5, ELOVL2,
STEAP1, LRTOMT, GRP, H2BP2, FAIM, KYNU, CRYGA, SAT1, PENK, ZSCAN29, HEPH, SEL1L3, STAU2, BCHE, MYL12A, MAP3K5, MMUT, TNFAIP6, AKAP6, SPC25, LRIG1, PCDHB3, OLFM4, AMD1, CLIC1,
SLC7A8, SOX2, ARMCX5, MOGAT1, CRYGC, NAT1, SEMA3A, SLC7A2, PDZD8, TAFA4, ALDH1L1, LGSN, BFSP2, MAGOHB, AASS, TRIM36, SLC1A3, LIM2, PLD5, CRHBP, BFSP1, SH3YL1, NECTIN3, H1-2, GEM,
RND3, CDKN2C, MID1, CMTM5, PACC1, MME, FNDC1, GJA1, AMD1P2, ALPK1, ANKRD49, OPN1SW, CDK5RAP1, THOC7, CLDN1, SRD5A2, TC2N, LYPD6, DAPL1, NUPR1, CD44, FBXO16, GJA8, POTEG, CRYBA2,
FOLH1, PIGZ, PODN, PALMD, SLC44A5, SPTSSB, GBE1, CRYGN, NIBAN1, BTC, LCN2, LIX1, DNASE2B, R3HDML, TH, MS4A5, LGALS3, MTMR10, RRAS2, NAF1, CATSPERT, SELENBP1, MIP, NDRG2, ATP1A2,
CFAP54, CRYBB1, ALAD, GRIFIN, IFT57, USP13, TMPRSS11E, STK32A, RPL15, CRYBB2, BCAR3, SNORD53, PAPPA, PNP, TSHZ2, GJE1, MT2A, SERPINE3, KRT18, HDHD3
